Gene list: Levamisole-120 mg/kg in Water-Rat-Liver-0.25d
Species: Rattus norvegicus
Database: Enrichr library DrugMatrix
Set type: genes differentially expressed in rat or human cells and tissues after a compound
Resource: https://ntp.niehs.nih.gov/drugmatrix/

Up-regulated or higher (322):
Hibadh, Son, Dnpep, Popdc2, Cycs, Tpt1, Rnpc3, Rpl32, HIAT1, Dram2, Cyp1a2, Akr1c14, Glul, Ndufb8, Glod5, Mfsd2a, Gamt, Txn1, Sypl1, Gc, Mat1a, Tomm22, Lsm5, Ftcd, Atp5mf,
Stard7, Pcbp1, Sult1a1, Arf4, Ssr4, Rpsa, Faap24, Selenbp1, Tat, Rps8, Sar1b, Sorbs1, Kgd4, Efr3a, Lmf2, Adora3, Cox7b, Uqcrc2, Selenof, Itprid2, Mdh2, Psmb7, Rad23b, Bltp1, Mrpl30,
Ppp1r3c, Ca3, Suclg1, Timm10, Lrp1, Afg3l2, Mpnd, Sephs2, Babam2, Clpx, Bpnt1, Rbbp7, Tfrc, Mtss1, Zfand6, Pold4, Stt3b, Stat3, Lage3, Zfp354a, Pnpla2, Ltap1, Serpina3c, Nqo1, Pgrmc1,
Cdk9, Vim, Ppp1cb, Rpl6, Cd14, Copa, Tmed7, Trappc13, Aldh3a2, Pttg1ip, Akr1d1, Itih3, Fmo3, Fetub, Chpt1, C1galt1c1, Herpud1, Pah, Nipsnap1, Slc38a3, Fbxw5, Col4a5, Vtn, Cmbl, Zc3h15-ps3,
Sdcbp, Rdh16, Hrg, Snx5, Ninj1, Guk1, Ethe1, Atp5f1d, Sptbn1, Chmp5, P4hb, Chchd3, Mlycd, Nr1d2, Ssna1, Ndfip1, Lamp2, Banf1, Rrp7a, Dhtkd1, Phb2, Pfkfb1, Rbp1, Hsd17b10, Plpbp,
Cyp7a1, Apcs, Ldhd, Hspe1, Akr7a3, Hnrnpm, Rnase4, F5, Atp5mc3, G0s2, Gstt3, Pef1, Btbd1, Rpl12, Pgam1, Mmp2, Srsf11, Cpt1a, Tmem14c, Abcb11, Gpat4, Acox1, Rpl10a, Tmed2, Rnasek,
Tmem150a, Cisd1, Pitrm1, Cyp2c6, Ahcy, Ugt2b15, Tcp1, Eif5b-ps1, Omd, Tm4sf4, Manba, Uba2, Prdx4, Tsku, Ceacam1, Acsl4, Atp5mc2, Ldha, Cnot10, Hadh, Pxmp4, Cyb5a, Sfpq, Dcxr, Canx,
Slc37a4, Cox5a, Havcr1, Acyp1, Zfp260, Ndufb5, Wbp2, Cdc50a, Mrfap1, Ubl3, Srm, Ugdh, Acadm, Golga7, C1qbp, Cept1, Alas1, Tmt1a, Smad5, Jtb, Gnmt, Rps6, RGD1564906, Pemt, Serpina3n,
Pon2, Pacc1, Cdv3l1, Minpp1, Mrps33, Cdo1, Vps51, Retreg1, Rack1, Pbld1, Hsd3b7, LOC679725, Kdelr2, Gsta2, Rbbp6, Serpina3m, Cltc, Cbfb, Retsat, Slc26a8, Rnf128, Snrpel1, Ctsl, As3mt, Rbis,
Glyatl2, Naxd, Osbpl9, Insig2, Atp5f1a, Hp, Vdac2, Kdelr1, Fmo5, Tubb4b, Churc1, Vmp1, Gckr, Vkorc1, Dpys, Camk1, Slc27a2, Ptpa, Spp2, Cops6, Ppif, Hadhb, Shmt2, Sert1, Ndufa3,
Smim14, Timm13, Crabp2, Fbxo9, Txnip, Hnrnpk, Nptxr, Btf3, Kcna2, Psma2, Ndufa5, Dpyd, Hmgcr, Ephx2, Papss1, HSD3B, Cpt2, Nme2, Tgoln2, Agpat2, Cyp3a18, G3bp2, Apoo, Rbm8a, Mif,
Gstm1, Tmem38b, Ankrd13c, Adh1c, Lurap1l, Psmc2, Hmga2, Myo1b, Nedd4l, Pecr, Exosc5, Atp1b1, Cxcl1, Mdh1, Cyp2c11, Ece1, Xylb, Atp6ap2, Irak1, Pum3, Nlgn2, Serpina11, Atp5po, Cbs, Dusp2,
Eif4a1, Prkar2a, Slc2a2, Itpa, Nrbp2, Psme1, Inhbe, Aadac, Clk4, Vdac3, Cert1, Hacl1, Diaph1, Selenop, Mpc1, Nr1i2, C1qa, Ldhal1, Bola3, Urod, Decr1, Fam98a

Down-regulated or lower (278):
Abcc2, Abhd14b, Acadl, Acly, Acox2, Acp3, Acsl1, Adhfe1, Adi1, Adipor2, Adra2b, Aif1, Alad, Alb, Aldh6a1, Amacr, Anapc11, Ang, Apoa1, Apoa2, Apoa5, Apoc1, Arhgef19, Asgr1, Asgr2,
Atp5mc1, Atp6v0b, Atp6v1c1, Azgp1, Baat, Bach1, Bcas2, Bkgd, Bzw1, C1s, C3, C9, Carhsp1, Cavin3, Ccl6, Ccs, Cd302, Cdc42, Cdh1, Ces1c, Cfi, Cib2, Cideb, Cmtr1, Comt,
Cops9, Copz1, Copz2, Cp, Cpb2, Cpn1, Cpq, Creg1, Cth, Cxcl12, Cyp2a2, Cyp2c22, Cyp2e1, Cyp4f6, Cyp51, Ddc, Dennd5a, Depp1, Dgat2, Dhrs1, Dnajc3, Dpagt1, Ebp, Echs1, Eci3,
Eef1b2, Eef1g, Ehhadh, Eif2s1, Eif2s2, Enpp2, Enpp3, Ephx1, Erp29, Etfb, Fabp1, Fabp7, Fads1, Fads2, Fahd1, Fahd2a, Fam162a, Farsb, Fasn, Fdft1, Fgb, Fh, Fkbp11, Fth1, G6pc1,
Gadd45gip1, Gbe1, Gcgr, Gch1, Gnpnat1, Grhpr, Grpel1, Gsta3, Gucy1b2, Hacd2, Hal, Hao2, Helz2, Hhex, Hprt1, Hsd17b2, Hspb3, Iah1, Ibsp, Idi1, Inmt, Isca2, Itih4, Itm2c, Ivd,
Khk, Kmo, Lamtor1, Lipc, LOC100910973, LOC120101643, Lrpprc, Lypla1, Macrod1, Mag, Manf, Map2k5, Mbd3, Mbl1, Mcrip2, Mgmt, Mgst1, Mrpl41, Mrps35, Msmo1, Mtarc1, Mtarc2, Mtch2, Mvd, Mvk,
Nap1l4, Naxe, Ndufb7, Ndufs2, Nfe2l2, Nit1, Nit2, Nme3, Npc2, Npm1, Nrep, Nsdhl, Nsun2, Nt5e, Optn, Orm1, Osgin1, Pck1, Pdia3, Peli1, Pgap6, Pigr, Pklr, Plg, Pmvk,
Pc, Polr2i, Pon1, Ppa1, Ppdpf, Ppp1ca, Prkd3, Proc, Prodh2, Prph, Psma4, Psmb10, Psmb3, Psmb4, Psmb9, Psmd13, Psmd4, Ptgr1, Pth2r, Pts, Pxmp2, Rab11a, Rab5if, Ran, Rarres2,
Rcbtb2, Rdh11, RGD1309362, RGD1565157, RGD1565889, Rpl29, Rpl35a, Rpl39, Rps10, Rps11, Rps17, Rps20, Rps3a, Rrbp1, RT1-Da, S100a16, Samm50, Sars1, Sc5d, Sdc2, Sdf2l1, Sdhb, Sec11a, Serf2, Serp1,
Serpina10, Serping1, Slc19a2, Slc22a1, Slc22a7, Slc25a30, Slc66a2, Slc6a13, Snrnp25, Snw1, Sod1, Sparc, Srd5a1, St3gal6, Stac3, Stat2, Stmn1, Stmp1, Sult1e1, Sult2a1, Swi5, Tacr1, Taldo1, Tars1, Tbca,
Tmbim6, Tmem205, Tmem50a, Tmem53, Tnf, Tnfsf12, Tprg1l, Tpsb2, Trir, Tsc22d1, Tst, Ttn, Ube2b, Ube2l6, Ubl4a, Ubqln1, Ubqln4, Ugp2, Upb1, Urah, Use1, Uso1, Usp3, Vps29, Vrk3,
Wbp1l, Wfdc2, Ypel3
